Organism: Homo sapiens
Source: Harmonizome dataset LINCS L1000 CMAP CRISPR Knockout Consensus Signatures
Set type: gene perturbation
Association: gene-gene associations by differential expression of gene A following perturbation of gene B
Measurement: gene expression by L1000 assay

Increased expression (250):
CHIC2, S100A9, CITED2, KYNU, S100A8, CD9, AKR1C3, SSBP2, HK1, CEBPA, TNFSF10, PDGFC, AKR1C2, TM4SF1, ENC1, MIR22HG, EMX2, RIT1, MAFB, RCHY1, ARHGEF3, B3GNT2, SERPINB2, SLPI, ARL4A,
BAG2, PLBD1, BMP4, LPAR6, PPP1R15A, MET, TACSTD2, AKR1C1, GLIPR1, ANXA3, RELB, CSTA, TRIB2, CLGN, NUDT9, TLR4, NUPR1, PEG10, MAL, IPCEF1, VEGFC, TMEM126B, SGMS1, CD14, CPVL,
TPM4, TOX3, CCL20, SVIL, NAV3, EGR1, EMP1, HSPB1, ANXA1, FCN1, CRISP3, SNHG32, FIS1, TMEM230, LYRM4, PHACTR2, CETN2, RBM7, SERPINB8, MS4A3, ELL2, NREP, WT1, APOC1, PTP4A1,
UQCRFS1, MARCHF7, NQO1, YAP1, GADD45A, HDGFL3, FOSB, CYBB, PRKCH, MS4A6A, PLK2, BIK, AXL, KMT5B, YIPF5, PRNP, ATF3, RDX, ANKRD17, CCNG2, CMAHP, ODC1, IFI44L, REXO2, ZNF277,
HNMT, GCLC, ADAM10, SAMHD1, S100P, MED21, ID3, CAV2, SRP72, NNT, NEU1, S100A12, CXCL10, COBLL1, SNAPC1, NPC2, CLU, ATP6V1C1, RPS6KA3, SLC38A6, IL1RN, LEF1, COMMD10, GASK1B, CXCL8,
PIR, AKAP9, CCN2, TMEM14B, TSC22D1, CDC42EP3, CEBPG, CUX1, PMAIP1, AP1S2, IL6ST, RAB32, CNN3, SLC1A3, WTAP, LGALS2, RTN3, UTP3, CLEC7A, TGFBR2, TLR5, EDEM3, ZFP36L1, PRPF18, KPNA4,
CMTM6, EIF4G1, ALOX5AP, ACVR1, SELENOT, ZNF185, HSPA1A, IL18, PTPRM, ARL3, RASGRP1, OXSR1, TSLIG2, AHNAK, PLEKHF2, CDS1, AFF1, WAC, NME7, GFPT1, CCNB1IP1, NFIL3, PELO, PNO1, TMEM258,
EML4, NELL1, ARPC5, KRAS, CYP4B1, CPB1, CD59, F5, HPSE, RCBTB2, HSPE1, CDH2, RGS10, H2BC12, PITX3, STEAP1, ANXA5, PEA15, NMD3, CGRRF1, ID1, EYA2, ALDH1A1, IQGAP2, TNFRSF12A,
DNAJB9, MEF2A, GABRE, KDM5B, TNFAIP8, SRSF10, TGM2, IGFBP1, MRPS12, MAP1LC3B, TFAM, TNF, ESR1, LY86, MRPL42, NCK1, CXCL11, MYC, ARHGEF28, RAB5IF, PAWR, SMAD4, CES1, SLC7A11, NR4A2,
ALDH3A2, RAB23, RAB1A, SUMO1, CDC42, ME2, UGT2B28, MNDA, ATP6V1B1, TIMP3, DEPP1, KCTD12, ACP1, KRT7, ACP3, ARL8B, RRS1, ATG5, COG5, GIMAP6, RPA3, GTF2B, VSIG4, PPL, LRRC8D

Decreased expression (250):
CXCL14, EEF1A2, PROM1, JCHAIN, CASP7, MYBL1, SLC5A6, ECM1, MYBPC1, METRN, SDC1, COQ8A, COL3A1, CA2, FSTL1, COL6A2, CEACAM5, MEN1, GAL, GPM6B, SPON2, HOPX, CXCL12, CCND1, GOLGA8H,
TFF3, LPCAT1, MFAP2, NES, SFN, TFF1, C2CD5, THBS2, A2M, MFAP4, LSM5, PTCH1, SEMA5A, TMEM176B, DLK1, COL6A1, SLC25A1, FRZB, SYNM, SPARCL1, BGN, TUBB2B, SLC26A3, TYRP1, SPARC,
FAR2, ADO, SPINK1, OLFM4, LGALS4, TTC39A, CASP2, MYL2, CDC20, SERPINB5, STK10, ZBTB20, ANGPTL2, FGFR3, LUM, XPO7, AQP1, CRABP1, DKK3, CLIC5, MMP3, LCP1, TMEM176A, PNMA2, HEPH,
CD81, SRPX, LOXL1, CH25H, RET, HSD17B2, LY6E, WDTC1, CDH17, MGLL, CEACAM7, DMBT1, MUC2, RAB40B, TXLNA, SCUBE2, TPD52, PCSK1N, ABCA8, RBM34, ALDH5A1, HMGCS1, PCSK5, ATP10B, ATP1A2,
RETREG1, MCM5, PCSK1, SLC6A8, ANK2, ABCA2, S100A7, PCOLCE, SLN, FASN, DEFA5, CLCA1, CHAC1, PRUNE2, RGS5, GSTT1, CYB5R2, PRKAR1A, KRT20, MINK1, NTRK2, ADAT1, GPA33, SFTPC, MYL1,
FGFR1, MARCKSL1, ACSL5, CYBA, SORBS3, CD320, XPNPEP1, MT1H, KRT8, IL17RB, LUC7L3, ASS1, KLHL41, RAB25, LGALS3BP, CACNA1A, MYOM2, CKM, FABP7, FEZ1, IFITM1, MSX1, KBTBD11, GOLM1, PCDH9,
GJA1, MAT2A, SPINT1, KRT19, CCNF, TXNIP, F12, SSPN, DCHS1, SPINK2, REEP1, ENO3, PDGFRA, REG1B, DPYSL3, HYOU1, PADI2, RRAS2, PFKFB3, LAD1, PDE4B, PKP3, REG1A, COL5A2, MME,
SLC2A5, CTSK, ACTA2, ARPP19, WFDC1, NR2F6, PBLD, FBLN5, FMO1, LGALS1, EIF5A, PDLIM3, USH1C, APLP1, SEZ6L2, PIK3C2B, AMPD1, MYL3, IFI27, ISYNA1, TECR, FANCL, SI, AOC1, REG3A,
THY1, KRT2, SEL1L3, RCAN2, TLE4, MT1F, ALCAM, FGF1, ZNF160, TNNC1, PLXNC1, PLTP, TTN, CALML3, COL1A2, MKNK2, CDC45, HERPUD1, CALML5, PXDN, GSDMB, MXRA5, CACNA2D2, CDK5RAP3, FLNC,
UGT2B17, TPM3, HS2ST1, GUSB, PIM1, AKR7A3, LPAR1, ACTA1, TRIM14, MBOAT7, DHRS11, NETO2, FA2H, ZNF611, JUP, DPEP1, SIGIRR, SUB1, HEY1, PRODH, PLEKHA5, ATP5F1D, MRC2, IFI6, ADGRG6

Gene set: ATXN2
ataxin 2. The autosomal dominant cerebellar ataxias (ADCA) are a heterogeneous group of neurodegenerative disorders characterized by progressive degeneration of the cerebellum, brain stem and spinal cord. Clinically, ADCA has been divided into three groups: ADCA types I-III. Defects in this gene are the cause of spinocerebellar ataxia type 2 (SCA2). SCA2 belongs to the autosomal dominant cerebellar ataxias type I (ADCA I) which are characterized by cerebellar ataxia in combination with additional clinical features like optic atrophy, ophthalmoplegia, bulbar and extrapyramidal signs, peripheral neuropathy and dementia. SCA2 is caused by expansion of a CAG repeat in the coding region of this gene. This locus has been mapped to chromosome 12, and it has been determined that the diseased allele contains 37-50 CAG repeats, compared to 17-29 in the normal allele. Longer expansions result in earlier onset of the disease. Alternatively spliced transcript variants encoding different isoforms have been identified but their full length sequence has not been determined. [provided by RefSeq, Jan 2010] (NCBI Entrez Gene Database, 6311)
Link: https://ncbi.nlm.nih.gov/gene/6311
